Tumor cell survival in the presence of CD8+ T cells in C57BL/6 mouse pancreas cells expressing full-length ovalbumin, OT-I T cells 0.25 Ratio of effector cells/target cells
Mus musculus, BioGRID ORCS

Hit genes are enriched upon KO in C57BL/6 mouse pancreas cells expressing full-length ovalbumin exposed to cytotoxic OT-I CD8 cells at a ratio of 0.25 to 1

Cells: C57BL/6 mouse pancreas cells expressing full-length ovalbumin (Pancreatic Cell Line)
Setup: T cell exposure, 6 Hours, OT-I T cells 0.25 Ratio of effector cells/target cells
Phenotype: cell proliferation
Library: Mouse Tumor Suppressor Gene (TSG) targeted library (Elledge, 2021) (CRISPRn, knockout, Cas9)
Format: Pool, positive selection
Genes scored: 472
Analysis: MaGeCK
Hit criterion: Score.3 (FDR) < 0.1
Study: Martin TD (2021), PMID 34529489

Hits (7):
- Ifngr2 (interferon gamma receptor 2): MaGeCK Score 8.21e-19
- Jak1 (Janus kinase 1): MaGeCK Score 2.26e-15
- Irf2 (interferon regulatory factor 2): MaGeCK Score 9.53e-10
- Nf2 (neurofibromin 2): MaGeCK Score 3.8e-09
- B2m (beta-2 microglobulin): MaGeCK Score 1.2e-06
- H2-Q10 (histocompatibility 2, Q region locus 10): MaGeCK Score 1.12e-05
- Errfi1 (ERBB receptor feedback inhibitor 1): MaGeCK Score 9.35e-05
